# STAMBP

Organism: Homo sapiens
Source: Harmonizome dataset CM4AI KOLF21J CRISPRi Gene Perturbation Atlas
Set type: gene perturbation
Association: gene-gene perturbation associations by differential expression of gene A following perturbation of gene B
Measurement: gene expression by RNA-seq

STAM binding protein. Cytokine-mediated signal transduction in the JAK-STAT cascade requires the involvement of adaptor molecules. One such signal-transducing adaptor molecule contains an SH3 domain that is required for induction of MYC and cell growth. The protein encoded by this gene binds to the SH3 domain of the signal-transducing adaptor molecule, and plays a critical role in cytokine-mediated signaling for MYC induction and cell cycle progression. Multiple alternatively spliced transcript variants encoding the same protein isoform have been found for this gene. [provided by RefSeq, Jul 2008] (NCBI Entrez Gene Database, 10617)

Increased expression (217):
DDN HAS1 COX10 TNS4 KCNE4 DLX4 C16orf86 C8orf74 SPDYE11 SHD RFPL2 TAL2 MRPL52 OR10A4 OR10A2 ADTRP OSR2 PAX3 SLC16A8 PLCH2 NUGGC LRRIQ4 PNOC CRYGA FGF7
CCDC87 BTBD19 SMCO1 GPR78 ISLR2 APOA5 NRGN MROH2A LHX6 OR6J1 TMCO5A BMP5 PTGS1 LGALS4 MRC1 ATP1A4 STEAP4 DEFB105A FAM9C IL17B HORMAD2 SPMIP11 HSPA5 DOK7 ZNF705D
SLC22A8 PRDM6 WNT9B KTI12 C7orf57 OVOL1 UNC93A GBP3 TBC1D3I AGA-DT OOSP4A LOC122526780 CPHXL ODAPH CATSPERZ CCN6 OTOS PIWIL3 C6orf118 PRR18 PRB1 SIX6 LILRA1 SELPLG PDE6A
FGF22 IKBKE PPBP FGL2 TAS2R39 ISM2 PRRT1 MIA GZMA AWAT2 C10orf67 GOLGA6L4 ACTL10 IZUMO4 IZUMO1 SSTR1 CTAGE15 CRHR1 MCCD1 KCNV1 KLK6 ASTL CHRNA6 PTPN20 PRR35
PCDHGA3 CYS1 KLHL1 BTNL2 CXCR6 NOX1 DGCR6 APOC2 CLEC4C MAB21L1 LY96 SLC17A8 CD200R1 KLHDC1 CASQ2 CCDC78 TEX29 GOLGA8N GOLGA8R RIIAD1 ITGAM POU4F1 RBBP8NL GLRB GFRAL
DMRT1 VAV1 DLX5 LHX2 TCAP CLEC1A BCL2A1 TSPAN32 ACOX2 HSF4 TGM1 CYP3A43 SNTN TRPM5 ST18 ROM1 APOL1 SLA2 NPAS4 SPRN CHAT CNTF AHSG TCN1 DNAJB13
TNFSF9 DCBLD2 C11orf71 TEX264 C16orf46 PSMB7 DDIT3 HSPA14 CCPG1 PGCKA1 KRTAP13-4 FBXO15 PIK3R4 MED8 H2AC25 IPO7 CD8A SHISA2 ZSWIM3 CEMIP CRK MRPL15 MRPS14 POLA2 ZNF395
MORC3 AFG3L2 PLEK2 SPDYE2B GPRASP3 HADHA RPL3L HSPA12B BMP8B SCARF1 ARAF TM7SF2 QTMAN H3C10 MAPK3 SLC25A12 ZNF335 DDAH2 C4orf36 BAG5 VASH2 PHAX STK25 HPS1 CBR4
HSPD1 EBPL LTBR HHAT TIFA MPHOSPH6 MPC1 GNB4 ZNF84 QRSL1 DSEL KLHL3 RBBP4 FRMD8 STK3 PSTK ATAT1

Decreased expression (140):
EPPIN, CKAP2L, MST1R, WNT3A, ZFP3, SULT1C4, SFN, GLIPR1L2, MAPK15, IL12A, SKAP1, BARX1, CEBPA, LEKR1, SLC12A1, IFI27, SBK2, HES4, MS4A6E, COL10A1, KCNRG, ARSI, ZNF324B, CD5, GNRHR,
COMMD3, RAC2, SMCO3, TPH1, GPR37L1, ABTB1, ALKAL1, GPR150, LRRC3, CNGB3, ANKRD53, CFAP100, LY6L, ABCB1, SMIM29, SERPINI2, IL11, PLK5, EFCC1, CTSF, PLN, EPHA10, RAD9B, NAT2, MROH8,
DNALI1, EIF2B3, CHMP4C, SLITRK4, CCL2, SDR39U1, BRINP1, HNRNPA1L3, GAPVD1, TRAM1L1, SEC14L4, MYOF, OLFM1, EIF4A2, ANKMY2, RRM2B, FAM168A, CHID1, MAK, MEF2A, KCNAB1, SULT1C2, RNPC3, FAT3, GLOD4,
UNC5CL, ACTL6B, ATP11C, MICU1, PCMT1, TRIM22, TP73, C9orf153, POGLUT1, USP39, CEP70, ABRACL, FHIT, MET, MRPL10, AKIP1, AMMECR1L, TMEM272, LYG1, SLC52A3, H2BC18, P2RY14, ZNF311, GNPNAT1, TEFM,
LSM6, SLC24A3, ACHE, LAMB2, TFE3, BHMT, ZSCAN10, C6orf52, SNX29, ZNG1E, GPRASP2, ZNF346, CHRNA4, USP46, FHIP2A, TNPO1, TAFAZZIN, RAP1B, LRRN2, COMMD1, JOSD2, FLI1, CATSPERQ, PTCH2, CD248,
CNGA4, SLC2A10, COL12A1, PRAG1, BAALC, HFE, TPX2, CEP104, GKAP1, CGNL1, ENAH, FBXL15, EHBP1, SLC71A1, DUSP11
